# promazine

Organism: Homo sapiens
Source: DSigDB
Evidence: expression signature from Connectivity Map microarrays

Up in MCF7 cells (1):
MAFF

Down in PC3 cells (1):
- LINC00273 (long independently transcribed non-coding RNA 273)

Up in PC3 cells (11):
CHAC1, DDIT4, GDF15, SQSTM1, DENND3, PTGS2, CXCL8, HSPA5, BIRC3, HERPUD1, DUSP5
